Gene list: GSE151782_6_v_0_aim2_mouse
Species: Mus musculus (genes given as human orthologs)
Database: Harmonizome dataset RummaGEO Gene Perturbation Signatures
Description: wt 6h strain background c57bl6 /variation stimulation anti cd3/cd28 spleen cd4+ cells vs aim2 / 6h strain background c57bl6 /variation stimulation anti cd3/cd28 spleen cd4+ cells ko (RummaGEO, )
Study: GSE151782
Link: https://rummageo.com/term-search?q=GSE151782
Set type: gene perturbation
Association: gene-gene perturbation associations by differential expression of genes across RNA-seq samples from NCBI GEO
Measurement: gene expression by RNA-seq

Increased expression (11):
- SEMA6B (semaphorin 6B)
- VKORC1 (vitamin K epoxide reductase complex subunit 1)
- PTTG1 (PTTG1 regulator of sister chromatid separation, securin)
- PNMA8B (PNMA family member 8B)
- SFRP5 (secreted frizzled related protein 5)
- TSPAN13 (tetraspanin 13)
- SLC37A4 (solute carrier family 37 member 4)
- GRIA2 (glutamate ionotropic receptor AMPA type subunit 2)
- TP53I13 (tumor protein p53 inducible protein 13)
- GNAI1 (G protein subunit alpha i1)
- CELF6 (CUGBP Elav-like family member 6)

Decreased expression (17):
ARL5B, CHRDL2, FAM91A1, FSTL4, GAN, IREB2, PACSIN1, PTAR1, PTPRU, SLC22A8, SLC6A18, SLURP1, SPATC1, SRARP, TMEM170B, TNF, TRIO
